Organism: Rattus norvegicus
Source: Enrichr library DrugMatrix
Set type: genes differentially expressed in rat or human cells and tissues after a compound
Resource: https://ntp.niehs.nih.gov/drugmatrix/

Up-regulated or higher (274):
Jagn1, Srxn1, Emc3, Ubl3, Trappc13, Pbld1, Kdelr1, Pnpla2, Sec11c, Kdelr2, Hibadh, Pck2, Apoa1, Rab11a, Acox1, Osgin1, Hspa8, Paics, Ddit4l, Rps6, Bag3, Cyp3a18, Mtss1, Fkbp11, Afg3l2,
Pdia3, Fbxw5, Clta, Fads1, Ddc, Fam98a, Sec11a, Selenof, Ptcd3, Srsf11, Sdcbp, Bpnt1, Cidea, Havcr1, Exosc5, C1qbp, Dusp3, RGD1561181, Pgk1, Cdv3l1, Fth1, Npm1, Hpn, Gdf15, Tmem97,
Cyp1a2, Lamp1, Dnajc3, Psat1, Rpl10a, Tgoln2, Ninj1, Serpina10, Akr1c14, Rack1, Gsta2, Hnrnpk, Selenbp1, Hspe1, Gsr, Smim14, RGD1564906, Ppif, Copz1, Spcs3, Mlec, Slc22a1, UGT1A6, Slc25a10, Mif,
Stradb, Ebp, Pxmp4, Ccdc47, Cyp1a1, Hmox1, Reep6, Lman1, Abcc3, Uso1, Ppm1a, Ppp2r1b, Pitrm1, Nme2, Rpl29, Vrk3, Ap3m1, Osbpl9, Tmed9, Yars1, Prdx1, Creg1, Bri3, Retreg1, P4hb,
Orm1, Park7, Nqo1, Hmgcr, Akr1b15, Bcap31, Fabp2, Rexo2, Cyb5a, Acads, Atp6ap2, Prdx2, Abcc4, Me1, Fam162a, Ugdh, Ppp4r3a, Dhdds, Sar1b, Ywhah, Gadd45a, Nomo1, Ephx1, Son, Retsat,
Tfrc, CES5, Abcc2, Rnf139, Rps19, Rbbp7, Gpat4, Slc48a1, Wsb2, Taldo1, Akr1d1, Phlda3, Sephs2, Eif3h, Rsl1d1, Esd, Rps3a, Hadhb, Isyna1, Akr1a1, Dhrs3, Dpp4, Cpt2, Ilk, Gstp1,
Srsf5, Copa, Pold4, Cyp3a23-3a1, L3mbtl2, Rab5if, Acsl4, Zfp598, Tmem150a, Tmed2, Gstt3, Eif5b-ps1, Gstt1, Epcam, Zc3h15-ps3, Tbce, RGD1563521, Vkorc1, Chpt1, Msmo1, Masp2, Immt, Uqcrh, Eef2, Slc40a1,
Icam1, Manba, Ahcy, Slc35e3, Psma1, Ak3, Timm10b, Nudt7, Atp5mc1, Srm, Ebpl, Hspb8, Ftcd, As3mt, Gda, Ubqln1, Xylb, Rad23b, Hspa5, Auh, Stbd1, Tmed7, LOC120102456, Dstn, Pip4p2,
Ugt2b15, Akr7a3, Gamt, Psmd3, Bckdhb, Stard10, Arf4, Slc27a2, Canx, Mxd4, Tmem14c, Pon2, Gstm1, Gsta3, Plin3, Acaa1b, Tcp1, Mrpl18, Ppcs, Marchf6, Lyplal1, Tmem205, Abcb6, Cp, Usp14, Eci3,
Ndufa3, Irak1, Rps8, Alas1, Os9, Gnpnat1, Psmd2, Gls2, Aox1, Tsku, Cfl1, Pdlim1, Hprt1, Gclm, Ptgr1, Herpud1, Nploc4, Cd14, Npepl1, Bkgd, Pgam1, Upb1, Hp, Atp5f1a, Ybx3,
Larp4b, Rpl10, Fkbp1a, Haao, Vdac3, Gabarap, Serp1, Cyp2c6, Slc22a18, C17h6orf62-ps1, Mlycd, Pgrmc1, Atp5f1c, Cltc, Insig2, Ifrd1, Rpsa, Prkar2a, Gclc, Bsg, G0s2, Tmed10, Gpx2

Down-regulated or lower (326):
Dpyd, Use1, Fabp1, Ca3, Mpc1, Adora3, Serpini2, Katnbl1, Acadm, C13h1orf115, Trap1, Pacc1, Rps11, Cideb, Mat1a, Ndufa5, Slc19a2, Lage3, Ndufb8, Pdia4, Mrfap1, Cdc42, Sparc, Ypel3, Banf1,
Cyp2e1, C2, Selenop, Babam2, Nfe2l2, St3gal6, Pon1, Sdhb, Mrps25, Apoa2, Iftap, Pgap6, Helz2, Serpina3c, Cdo1, Cpb2, Apcs, LOC100910973, Nipsnap3a, Ghdc, Echdc2, Bach1, Hspb3, Ces1c, Amfr,
RGD1565889, Gckr, Itm2c, Pmvk, Plg, Cd302, Apoe, C1qa, Ndufs7, Ppp1r3c, Slco2b1, Uqcc2, Nt5e, Puf60, Sdc2, Etfb, Acaa2, Serpina3m, Gnmt, C4bpb, Asgr2, Lsr, Coq9, Serpina7, Ubl4a,
Reln, Maob, Tm4sf4, Cela1, Gk, Swi5, Ppa1, Ethe1, Prdx4, Rpl6, Eef1b2, Rarres2, Hrg, Depp1, Mrps5, Adi1, Hacd2, Tmem256, Cyp2a2, Tnfsf12, Suclg1, Srd5a1, Itih3, Mtch2, Cyp17a1,
Dnaja2, Cfi, Sult2a1, Cyp2c22, Dpys, Glul, Avpr1a, Plpp3, Cyp4f6, C9, Acadvl, Dapk1, Btf3, Rnase4, Pitpnb, F10, Hmga2, LOC120101643, C3, Nrep, Vps29, Cd74, Trir, Gc, Cmbl,
Pkdcc, Atp5mc3, Dram2, Adtrp, Gdi2, RT1-Da, Acadl, LOC685548, Grhpr, Selenow, Dnase1l3, Pabir1, Csrp1, Pccb, Abcc6, Serping1, Pemt, Capn15, Snx24, Sod1, Slc10a1, RGD1565157, Mtarc2, Pnrc1, Igfbp2,
Cxcl12, Otc, Map2k5, Plau, Rbis, Mgat4b, Fads2, Kat2b, Crot, Ehhadh, Pth2r, Cyp7a1, Slc6a13, Dlc1, Prlr, Serpina3n, Fgb, Myd88, Gjb1, H1f0, Wfdc2, Cth, Rab17, HSD3B, Mrpl32,
Clpx, Rcbtb2, Perp, Amacr, Fcna, Cycs, Acsl1, Pkig, Hao2, Alad, Ciao2a, Gck, Lipc, Ndufb11, Slpi, Msrb1, Snw1, G6pc1, Asgr1, Abca8a, Hadh, Lypla1, Aif1, Carhsp1, Fetub,
Prph, Ttn, Ctss, Plac8, Hsd17b6, Htra1, Lrp1, Rps17, Atp6v0b, Pxmp2, Crem, Psma2, Serf2, Fbp1, Psmg1, Id3, Dynlt3, Tsc22d1, Apoc1, Ldha, Rnls, Rps20, Arhgef19, Pigr, Gbe1,
Abi1, Tbca, Lias, Pts, Shmt2, SULT1C1, Scp2, Anapc11, Polr2i, Azgp1, Khk, Acp3, Inpp5d, Yipf1, Tyrobp, Slc22a7, Serpind1, Prkd3, C1qb, Col18a1, Hal, Aldh3a2, Fabp7, Comt, Cpn1,
Igfbp3, Slc25a30, Pck1, Tpt1, Crym, Fcgrt, Rrp7a, Rps6kb1, Urah, Pttg1ip, Serpina11, Mbl1, Mdh2, Psmb10, Phb2, Acta2, Sub1, Samm50, Mrps23, Proc, Rpl18, Ang, Kynu, Pgrmc2, Psmb9,
Rpl35a, Baat, Popdc2, Pah, Gucy1b2, Tln2, Wbp2, Nptxr, Itih4, Apoa5, Nsdhl, Peli1, C4bpa, Hsd17b2, Ctdsp1, Adipor2, Pecr, Hacl1, Isca2, Tagln2, Csad, Nubp1, Vtn, Cyp2c11, Prodh2,
Cdh1, Rps10, Npc2, Sult1e1, Enpp1, Zfp36l1, Pdia5, Spp2, Adh1c, Dab2ip, Alb, Glod5, Mtarc1, Asic3, Rbp1, Vps51, Diaph1, Ibsp, Fmo1, Pklr, Rpl39, Cisd1, Eif5, Ccl6, Slc16a1,
Iah1

Set: Melatonin-2000 mg/kg in Corn Oil-Rat-Liver-3d
